Sparfosic-Acid
Homo sapiens, Enrichr library LINCS L1000 Chem Pert Consensus Sigs

Set type: genes differentially expressed after treatment with a drug or compound
Resource: https://maayanlab.cloud/sigcom-lincs/#/Download

Up-regulated or higher (240):
ACP5, ADAM28, AHSA1, AICDA, AIM2, ALDH5A1, ALOX5, AMIGO2, ANOS1, ARNT2, ASPM, ATP6V1D, ATP8A1, BAZ1A, BCL11A, BCL2A1, BEX3, BIRC5, BLCAP, BMP4, BNIP3, BST2, BTBD3, BUB1, CADM1,
CASP3, CCL2, CCL20, CCNA2, CCNB2, CCNE2, CCT3, CCT4, CD1E, CD200, CD40, CD52, CD69, CDC25A, CDK1, CENPU, CEP192, CFI, CIAO3, CKAP2, CNTRL, COA3, COL10A1, COL1A2, COPS5,
COX16, CPE, CSGALNACT1, CTPS1, CXCL10, CXCL11, CXCL9, CYFIP2, DDX23, DDX3Y, DEGS1, DEPTOR, DLGAP5, DNAJA1, DNAJA3, DPP3, DPYSL3, DUSP2, EGR2, EGR3, EIF1AY, ELAC2, ELK3, EOGT, EREG,
ERG, ERGIC2, ESPL1, ESR1, FABP6, FAM111A, FANCL, FBXO21, FCER1A, FEN1, FGFR2, FILIP1L, FKBP4, FOCAD, FOS, FOSB, FOSL1, FSD1, GALNT7, GBP1, GBP2, GEMIN6, GIMAP4, GIMAP6, GINS1,
GINS2, GJA1, GLS, GMPR, GNPTAB, HLA-DMB, HMMR, HSPA8, HSPH1, IDO1, IFI16, IFI44, IKBKE, IL16, IL27RA, IL33, IL7, INPP5F, JUN, KCNN4, KDM5D, KIF11, LAPTM4B, LBR, LCK,
LMO3, LXN, LY75, MAD2L1, MAP3K5, MAP7, MCM10, MCM2, MCM3, MCM5, MET, MLH1, MLLT3, MPRIP, MPZL2, MREG, MRPL15, MRPS12, MRPS28, MRPS7, MRTO4, MSH2, MYB, MYBL2, NCAPH,
NDC80, NELL2, NFE2L3, NMU, NOP56, NOX4, NPL, NPTX2, NPY, NUP85, NUSAP1, OBSL1, ODC1, OSBPL10, P3H2, P4HA1, PCNA, PCP4, PDE10A, PFKP, PIMREG, PKIA, PLEK2, PLOD2, PLTP,
POLR3K, POP4, PPP1CC, PPP2R3C, PRAME, PRKACB, PRKD3, PSRC1, PTDSS1, RAB13, RACGAP1, RAD54B, RAN, RASA1, RBM26, RBMX, ROBO1, RPS4Y1, RRM2, S100A13, SELENOP, SELL, SERPINB6, SERPINB9, SHQ1,
SHROOM2, SLC25A4, SLC2A5, SMAD1, SMAD3, SNRNP25, SNX10, SPDL1, SRSF7, STAP1, STK32B, STK39, STMN1, TARP, TCIM, TEAD4, TFAP2A, TFEC, TIA1, TIMM9, TK1, TMEM158, TMEM165, TMSB15A, TMX1,
TOP2A, TRAF5, TRIM14, TRIM2, TRMT13, TSPAN12, TYMS, UBB, UBE2N, UQCR10, USP9Y, VOPP1, ZEB1, ZFPM2, ZWINT

Down-regulated or lower (242):
HBP1, IGFBP6, TFPI2, MAFB, S100P, RRAGD, SERINC1, EMP1, JUND, AGAP1, DSTN, FGB, CRISPLD2, CTH, MMD, CEBPD, FAM110B, FABP7, FOXO4, CES1, IER5, CYP51A1, ABHD4, ANGPTL2, SLC67A1,
RABAC1, UGCG, MTMR11, RPS6KA2, TP53BP2, SUPV3L1, ACAT1, RAB9A, LGALS1, IRS2, ACSL3, MKNK2, HIP1, CYBA, LRP1, HERPUD1, CDKN1A, BTG1, ATF4, S100A11, GNAQ, EMP3, ZFP36L1, HOOK2, FLRT3,
KLHL24, RNF44, FOSL2, DEFB1, NQO2, HMOX1, SLC2A3, PJA2, PLPP3, ARL4C, CBS, MTHFD2, BBX, SLC26A2, PER2, SCGB2A2, DSP, EFHD1, CALCA, FABP4, RCAN1, BCL3, CAPG, GLUL, PDK4,
SLC2A10, ASNS, CHAC1, SCPEP1, IRS1, TUBB2A, KLF13, PRNP, ZNF423, DDIT3, SEL1L, SLC39A6, FHL1, ADH1B, MSMO1, ADAMTS5, CYP1B1, CEBPG, PSAT1, SCD, CSGALNACT2, PDZK1, TLE1, CRYAB, KRT5,
SPINK1, MSN, ALDH6A1, CRABP2, LPL, PMAIP1, WIPI1, CTSG, ANXA1, ZBTB43, SERINC5, RDX, PDGFRB, SLC3A2, THBS4, SRC, VEGFA, LEPR, CEBPB, FLNA, KLF9, TXNIP, PCK1, FYN, PLAAT3,
PIK3R1, CFD, S100A10, NFAT5, AQP3, TGIF1, FASN, BRD2, LARP6, CD36, RNASE3, KLF7, PHLDA1, PDCD4, SLC75A1, TGFBR2, PRRC1, SLC7A11, NRBF2, PPARGC1A, MZB1, SLCO2A1, EIF4EBP1, NAMPT, NOTCH3,
XPOT, XBP1, S100A14, G0S2, ADAM10, MAPKAPK2, VLDLR, SAT1, DDIT4, SIK1, TSC22D3, HMGCS1, ANKRD11, EFNB2, MBP, BRD4, TICAM1, EXPH5, SERPINB2, RALA, FCER1G, PADI2, ALDH3B1, CAMLG, ZIC1,
SPRED2, TRAM1, AKR1C1, NR1D2, CLEC3B, SRPX, MEX3C, FGG, PER1, NR2F2, HEBP2, GPX4, PTGES, AKR1C2, FCN1, KRT14, TECR, SLIT2, NCK1, ORM1, UBE2B, FOXO3, PNMA2, SEL1L3, HYOU1,
ITPRID2, CAST, THBD, SLC7A5, PDE4D, WASL, TRIB3, FMO2, INSIG1, GPM6B, NBPF10, RNF167, AP1S2, ARHGEF40, ABL1, AKR1C3, HSPA13, NUPR1, NPC1, NFIL3, OLFML2A, HSPA9, GRB10, DNAJB9, CBLB,
TYROBP, VAT1, AREG, BEX1, SPIN1, IFNGR1, SQSTM1, PELI2, IFRD1, FNDC3B, TSKU, KDELR1, PCK2, TMEM41B, STC2, PTCH1, FAIM
